Organism: Homo sapiens
Source: Harmonizome dataset Tahoe Therapeutics Tahoe 100M Perturbation Atlas
Set type: drug perturbation
Association: gene-drug perturbation associations by differential expression of gene following drug perturbation
Measurement: gene expression by RNA-seq

Increased expression (100):
- NDRG1 (N-myc downstream regulated 1)
- RPS19 (ribosomal protein S19)
- ZSWIM6 (zinc finger SWIM-type containing 6)
- PITPNC1 (phosphatidylinositol transfer protein cytoplasmic 1)
- TMSB10 (thymosin beta 10)
- EFNA5 (ephrin A5)
- RPS6 (ribosomal protein S6)
- PHLDB2 (pleckstrin homology like domain family B member 2)
- EGR1 (early growth response 1)
- RPL35A (ribosomal protein L35a)
- MT2A (metallothionein 2A)
- ALCAM (activated leukocyte cell adhesion molecule)
- INTS6 (integrator complex subunit 6)
- HERC4 (HECT and RLD domain containing E3 ubiquitin protein ligase 4)
- GBE1 (1,4-alpha-glucan branching enzyme 1)
- FTH1 (ferritin heavy chain 1)
- HMGA1 (high mobility group AT-hook 1)
- TPT1 (tumor protein, translationally-controlled 1)
- ST6GAL2 (ST6 beta-galactoside alpha-2,6-sialyltransferase 2)
- CCDC88A (coiled-coil and HOOK domain protein 88A)
- HIVEP2 (HIVEP zinc finger 2)
- LMNA (lamin A/C)
- CD55 (CD55 molecule (Cromer blood group))
- CEMIP (cell migration inducing hyaluronidase 1)
- ARIH1 (ariadne RBR E3 ubiquitin protein ligase 1)
- VIM (vimentin)
- PFN1 (profilin 1)
- GAPDH (glyceraldehyde-3-phosphate dehydrogenase)
- HSP90AA1 (heat shock protein 90 alpha family class A member 1)
- CRIM1 (cysteine rich transmembrane BMP regulator 1)
- HMGA2 (high mobility group AT-hook 2)
- LMO7 (LIM domain 7)
- BASP1 (brain abundant membrane attached signal protein 1)
- PDE4D (phosphodiesterase 4D)
- AADAC (arylacetamide deacetylase)
- MCL1 (MCL1 apoptosis regulator, BCL2 family member)
- DOCK5 (dedicator of cytokinesis 5)
- EPAS1 (endothelial PAS domain protein 1)
- RND3 (Rho family GTPase 3)
- IGFBP1 (insulin like growth factor binding protein 1)
- RPL37A (ribosomal protein L37a)
- MT1X (metallothionein 1X)
- UACA (uveal autoantigen with coiled-coil domains and ankyrin repeats)
- RPL9 (ribosomal protein L9)
- ZFP36L1 (ZFP36 like 1 zinc finger CCCH-type)
- RHCG (Rh family C glycoprotein)
- LDHA (lactate dehydrogenase A)
- ATP2B1 (ATPase plasma membrane Ca2+ transporting 1)
- ABL2 (ABL proto-oncogene 2, non-receptor tyrosine kinase)
- RPS17 (ribosomal protein S17)
- DUSP5 (dual specificity phosphatase 5)
- RPL18 (ribosomal protein L18)
- MAML3 (mastermind like transcriptional coactivator 3)
- FRMD6 (FERM domain containing 6)
- S100A6 (S100 calcium binding protein A6)
- PRKCA (protein kinase C alpha)
- FOSB (FosB proto-oncogene, AP-1 transcription factor subunit)
- RPS12 (ribosomal protein S12)
- RPS8 (ribosomal protein S8)
- CTBP2 (C-terminal binding protein 2)
- POTEF (POTE ankyrin domain family member F)
- ASTN2 (astrotactin 2)
- P4HB (prolyl 4-hydroxylase subunit beta)
- OFD1 (OFD1 centriole and centriolar satellite protein)
- RPL28 (ribosomal protein L28)
- IGFBP4 (insulin like growth factor binding protein 4)
- MKLN1 (muskelin 1)
- MYADM (myeloid associated differentiation marker)
- FERMT2 (FERM domain containing kindlin 2)
- ZC3H12C (zinc finger CCCH-type containing 12C)
- KLF6 (KLF transcription factor 6)
- RPS4X (ribosomal protein S4 X-linked)
- RPS3 (ribosomal protein S3)
- RPS13 (ribosomal protein S13)
- RPLP2 (ribosomal protein lateral stalk subunit P2)
- HSP90B1 (heat shock protein 90 beta family member 1)
- RPL11 (ribosomal protein L11)
- KANK1 (KN motif and ankyrin repeat domains 1)
- ANKRD12 (ankyrin repeat domain 12)
- EIF5B (eukaryotic translation initiation factor 5B)
- ATF4 (activating transcription factor 4)
- IGFBP3 (insulin like growth factor binding protein 3)
- RPS2 (ribosomal protein S2)
- ZFP36 (ZFP36 zinc finger CCCH-type)
- KLF5 (KLF transcription factor 5)
- MARCKS (myristoylated alanine rich protein kinase C substrate)
- BNIP3L (BCL2 interacting protein 3 like)
- USP47 (ubiquitin specific peptidase 47)
- RPL36 (ribosomal protein L36)
- RPS21 (ribosomal protein S21)
- PMEPA1 (prostate transmembrane protein, androgen induced 1)
- HILPDA (hypoxia inducible lipid droplet associated)
- RAB7A (RAB7A, member RAS oncogene family)
- SMC4 (structural maintenance of chromosomes 4)
- RPL12 (ribosomal protein L12)
- MAP7 (microtubule associated protein 7)
- TGFB1 (transforming growth factor beta 1)
- MAP4K4 (mitogen-activated protein kinase kinase kinase kinase 4)
- SLCO1B3-SLCO1B7 (SLCO1B3-SLCO1B7 readthrough)
- RPL26 (ribosomal protein L26)

Decreased expression (100):
SMAD3, UBC, SPTBN1, PDE10A, AKAP12, CYP24A1, ITGB1, AHNAK, HSP90AB1, TXNRD1, STAT1, FNDC3B, ARHGAP26, NPM1, SOD2, SERPINE1, FGD6, IMMP2L, TNIP1, SBF2, HIF1A, KLF7, MYH9, TRIO, NCOA7,
ANXA2, RTN4, RPL4, OSMR, RPS27A, DGKD, ITGA2, FLNB, NAMPT, NRIP1, DCBLD2, DDX60L, YWHAE, ENO1, APP, CMIP, EEF2, PARP14, CANX, BIRC6, ALDH1A1, AKT3, NAV2, VEZT, PTPRJ,
PABPC1, BMAL2, RASA2, SIPA1L3, ASPH, COXFA4L3, CA8, ACTR2, OGA, GPCPD1, FAM107B, DYNC1H1, ACTN4, RIGI, NUFIP2, DENND4C, ARL6IP1, POLR2A, PGK1, IPO7, RRBP1, NPC1, SMYD3, BHLHE40, AOPEP,
PLOD2, RNF213, MAP3K2, TOP2A, AGFG1, TRPM7, AKR1C2, KIAA1217, AP2B1, TM4SF1, USP9X, HNRNPU, CALU, IQGAP1, GPRIN3, PNPT1, YWHAZ, PLSCR1, KRT7, AGAP1, PAPPA, TKT, PRKDC, CFLAR, TNS3

Gene set: Almonertinib (hydrochloride)_A549
Almonertinib (hydrochloride) perturbation in A549 cell line (Tahoe Therapeutics)
